CPC013 VCAP 24H-s1107-10.0
Homo sapiens, Enrichr library LINCS L1000 Chem Pert

Set type: genes differentially expressed after treatment with a drug or compound
Resource: https://clue.io/

Up-regulated or higher (131):
PROS1 GPD2 ACTL8 GPAA1 PRKCH ATP6V0C ADAM23 C2orf72 DNAH3 ALDH3B1 BAIAP2 EIF1AX ALG12 CCDC87 CNNM3 CACNA1D CD164 P2RY13 CD3G ALDH6A1 HECA GHITM DLAT AOAH C9
SCP2 CBFB BLNK APOC4 SYNE2 AURKA IKZF1 BECN1 BRD4 RPP38 IVD DPM2 HLA-DQA1 TP53BP2 ASGR2 DENND1B GYS1 BZW2 BRCA2 VPS50 MYBL2 CIRSR TP53 RSRP1 ATAT1
DTL CCNA1 CDKN1C CORO1A FMO3 DLG3 RNF167 FAM110B CORT FEV IGHM BLOC1S1 GUF1 SOS2 CYB5B FUBP1 ASMTL CIB2 HEXA DLK2 GCFC2 SNX11 ACSL5 ANXA7 CLSPN
CFAP410 CFH CASP6 CCL5 EVA1B XPNPEP1 ETHE1 ACHE SUPV3L1 ERG28 CD84 TNFRSF11B NR0B1 HDLBP GPR37 EGFR ADGRB3 ERG BCR AGTR1 NPRL3 BMP8B CAPRIN2 BTBD7 GHR
DCUN1D4 CLDN3 APBB2 EI24 CXCR1 ARRB2 CLDN18 ATN1 HPRT1 GREM1 HEG1 BIN1 ATP9B DUSP7 JPT2 ADCYAP1 CD4 FGA COL9A2 FBXO11 AZI2 NFKB2 CRB1 MYCBP HESX1
DCLK1 RAB27A PLSCR3 BMP1 EIF4E2 AP3S2

Down-regulated or lower (117):
ADAP1, CTAG2, PTPN13, COL1A1, CUL9, GABPB1, DBI, MLX, IL12A, NAV2, PPIB, COL16A1, ANKRD12, ATP6V0E1, LOX, LOXL3, LRP10, COCH, CCNC, CAT, PKLR, IFFO1, GPX7, PRDM5, C7,
AQP1, ACTG1, RRP8, GABRG2, ITIH4, ACLY, L1TD1, ERBIN, GFAP, PTPN21, DCAF11, CNOT4, TAF6, DIPK1A, NUP188, TEAD3, BAG3, KAT8, DTX2, BTF3P11, INTS9, TRAM2, EDA2R, APMAP, KRT6A,
GM2A, HBB, IER3IP1, POU3F2, APEH, ATP5F1D, PPP4C, ATP6V1A, TM9SF2, NOS2, USP7, ANK3, B9D2, INPP4A, BNIP3, DLEC1, TIMM22, PPID, NPAS2, KLK13, GPATCH1, GUCY1A2, BLTP1, EPS8L2, IFNA14,
IBTK, CXXC1, CHRNA4, NR4A3, IL22RA1, IL1R1, ADGRE3, LILRB3, GAPVD1, PATJ, GNAI3, CXCR5, CGRRF1, MFNG, PIN1, HTR2C, IKBKE, CTDP1, RAB4A, WFDC8, IFNGR1, NRP1, CHML, AGPAT5, SLC29A1,
ZFAND5, CAB39, ATF1, CYCS, ZBTB35, PUF60, IQCH, KCNQ2, PPAN, CLTA, ASAP2, PPIC, MIIP, PRAMEF11, HUWE1, ITCH, L1CAM
